Organism: Homo sapiens
Source: Enrichr library LINCS L1000 Chem Pert
Set type: genes differentially expressed after treatment with a drug or compound
Resource: https://clue.io/

Up-regulated or higher (27):
- APEH (acylaminoacyl-peptide hydrolase)
- HSPH1 (heat shock protein family H (Hsp110) member 1)
- KRT84 (keratin 84)
- CTSZ (cathepsin Z)
- CTRB2 (chymotrypsinogen B2)
- CRH (corticotropin releasing hormone)
- APRT (adenine phosphoribosyltransferase)
- ZXDC (ZXD family zinc finger C)
- NSUN6 (NOP2/Sun RNA methyltransferase 6)
- PTPRC (protein tyrosine phosphatase receptor type C)
- CCDC144A (coiled-coil domain containing 144A)
- GBE1 (1,4-alpha-glucan branching enzyme 1)
- MELK (maternal embryonic leucine zipper kinase)
- ZWINT (ZW10 interacting kinetochore protein)
- AGL (amylo-alpha-1,6-glucosidase and 4-alpha-glucanotransferase)
- PLS1 (plastin 1)
- CD3E (CD3 epsilon subunit of T-cell receptor complex)
- ZXDB (zinc finger X-linked duplicated B)
- CCNA2 (cyclin A2)
- ZNF586 (zinc finger protein 586)
- EPHA3 (EPH receptor A3)
- GREM2 (gremlin 2, DAN family BMP antagonist)
- ABHD2 (abhydrolase domain containing 2, acylglycerol lipase)
- DNAJC22 (DnaJ heat shock protein family (Hsp40) member C22)
- DR1 (down-regulator of transcription 1)
- DHRS12 (dehydrogenase/reductase 12)
- CAPN1 (calpain 1)

Down-regulated or lower (20):
- ADRB2 (adrenoceptor beta 2)
- AKT3 (AKT serine/threonine kinase 3)
- AQP9 (aquaporin 9)
- ARHGAP25 (Rho GTPase activating protein 25)
- ATP6V1A (ATPase H+ transporting V1 subunit A)
- CACNA1I (calcium voltage-gated channel subunit alpha1 I)
- ELK4 (ETS transcription factor ELK4)
- HEMK1 (HemK methyltransferase 1, mitochondrial release factors N(5)-glutamine)
- IFNA2 (interferon alpha 2)
- ITGB3BP (integrin subunit beta 3 binding protein)
- LRP10 (LDL receptor related protein 10)
- NOSIP (nitric oxide synthase interacting protein)
- NUSAP1 (nucleolar and spindle associated protein 1)
- OLFML2B (olfactomedin like 2B)
- P2RY14 (purinergic receptor P2Y14)
- PDE4DIP (phosphodiesterase 4D interacting protein)
- POLD4 (DNA polymerase delta 4, accessory subunit)
- RB1 (RB transcriptional corepressor 1)
- RFX5 (regulatory factor X5)
- TUBB6 (tubulin beta 6 class V)

Gene list: CPC008 MCF7 6H-BRD-K59470558-10.0
